NR2C2
Homo sapiens, Harmonizome dataset CM4AI KOLF21J CRISPRi Gene Perturbation Atlas

nuclear receptor subfamily 2, group C, member 2. This gene encodes a protein that belongs to the nuclear hormone receptor family. Members of this family act as ligand-activated transcription factors and function in many biological processes such as development, cellular differentiation and homeostasis. The activated receptor/ligand complex is translocated to the nucleus where it binds to hormone response elements of target genes. The protein encoded by this gene plays a role in protecting cells from oxidative stress and damage induced by ionizing radiation. The lack of a similar gene in mouse results in growth retardation, severe spinal curvature, subfertility, premature aging, and prostatic intraepithelial neoplasia (PIN) development. Alternative splicing results in multiple transcript variants encoding different isoforms. [provided by RefSeq, Apr 2014] (NCBI Entrez Gene Database, 7182)

Set type: gene perturbation
Association: gene-gene perturbation associations by differential expression of gene A following perturbation of gene B
Measurement: gene expression by RNA-seq

Increased expression (242):
KCNMB1, SIAH3, EDN1, TRPC7, NYX, COMMD3, DSG4, CA5A, DAPL1, SLC7A4, FOLR1, HCST, IL18R1, C17orf78, SCTR, LRRC26, CLRN2, C20orf204, GAPDHS, PATL2, ETNPPL, TRPV6, ARRDC5, GNAT3, CLEC19A,
FHL5, GABRA1, SCNN1G, SLC22A13, SUSD2, TKTL2, LMO1, GJB5, SH2D6, SPP2, RGPD3, ZAR1L, FAM110A, MPP4, TPPP, TNFSF4, BOLA2, SOST, OR5A1, PITX2, OVCH1, TMC8, SMIM9, CX3CR1, GMNC,
C1GALT1C1L, MUC20, BHMT2, MYO1A, VCX, ASGR2, PLA2G1B, EPCIP, OR6F1, FOXC2, SPATA22, OR2D2, IL1R2, CAPN8, C7, CFAP45, MYH15, MGAM, H1-6, PLPP4, PNMA6F, FAM240C, KIF1C-AS1, TMDD1, SMIM43,
SMIM35, LHFPL7, CFAP161, RNF227, AWAT1, MAG, OR2A42, OR1A1, ZNF662, FOXA2, SLC35G5, SSTR1, GLYAT, DPEP2, PGBDF, PRELP, SLC46A3, SACK1A, NXPE1, MAGEB1, ERAS, NRN1, HRH1, COL20A1, ACKR5,
CHRNG, MS4A4E, IL5RA, LRRC15, TIGD3, SIGLEC15, QNG1, VAV1, ARR3, DQX1, LY9, EBLN1, CHRNA6, GP5, NLRC3, ABCG8, ORM2, PEG10, RAPGEF1, GP1BB, SLC7A9, PIP, PRR35, KLK2, LRRK2,
RGCC, LIN7A, OR2F1, ILDR2, MUC17, TMEM139, PCDHGA4, ITGB3, TTC9B, TMEFF2, HUS1B, CRYBA1, AKNAD1, APOB, POU4F1, NXF3, LPAR5, ACKR3, FITM1, FUT3, SYT5, OR8H1, SP6, RNF224, ZPBP,
SLCO1C1, TTC36, SLC36A3, ART4, GREM1, BCL2A1, TMSB15B, CGA, OTP, MEPE, CHRFAM7A, PLA2G2A, GNG8, PLEKHS1, GPR50, DKK1, SMIM22, ADAM12, PCNT, CALD1, RAD54L, ITGB4, ATXN10, IQGAP2, NELFB,
NDUFA1, PABPC5, ADGRG3, ZBTB1, IGFBP3, MFNG, DENND6B, GNS, PHAX, FRMPD3, ZBED11, BTD, CALCB, TWNK, BNIP3L, SLA2, USP20, ARHGEF4, NARS1, TRIM61, HDHD3, CRISPLD2, ATP8A2, TUBB4A, SETD1A,
SLC25A11, CTNNBIP1, PHYH, POP4, NSMAF, DUSP4, SPRTN, GNAS, RPS18, MOB2, RNF25, HECTD1, NEBL, UQCC3, LSM10, SLC66A3, GTF2E1, NACA, ATP1B3, RAB3A, TSC2, TMEM177, GARIN1B, GRPR, CDO1,
CAMK2D, HSPG2, ADAM22, PHF7, COPG1, GNG3, RPS19BP1, SIPA1L3, CDC16, MGAT5, CEP44, CRACR2B, RPA2, DLGAP4, TOR1A, HIPK2, ZNF141

Decreased expression (115):
- RAD21 (RAD21 cohesin complex component)
- COQ7 (coenzyme Q7, hydroxylase)
- PANX1 (pannexin 1)
- SRC (SRC proto-oncogene, non-receptor tyrosine kinase)
- TRA2A (transformer 2 alpha homolog)
- ZSCAN10 (zinc finger and SCAN domain containing 10)
- BFSP1 (beaded filament structural protein 1)
- GABRB1 (gamma-aminobutyric acid type A receptor subunit beta1)
- ZNF774 (zinc finger protein 774)
- LIG4 (DNA ligase 4)
- TAF1A (TATA-box binding protein associated factor, RNA polymerase I subunit A)
- NHLH1 (nescient helix-loop-helix 1)
- QPCT (glutaminyl-peptide cyclotransferase)
- RELB (RELB proto-oncogene, NF-kB subunit)
- HPSE (heparanase)
- PROC (protein C, inactivator of coagulation factors Va and VIIIa)
- SCIN (scinderin)
- ITPRID1 (ITPR interacting domain containing 1)
- SGMS2 (sphingomyelin synthase 2)
- TMEM213 (transmembrane protein 213)
- IFITM10 (interferon induced transmembrane protein 10)
- TMEM225B (transmembrane protein 225B)
- NPIPA6 (nuclear pore complex interacting protein family, member A6)
- FGF18 (fibroblast growth factor 18)
- SLITRK3 (SLIT and NTRK like family member 3)
- CFAP141 (cilia and flagella associated protein 141)
- NPFF (neuropeptide FF-amide peptide precursor)
- ZFP57 (ZFP57 zinc finger protein)
- CFAP99 (cilia and flagella associated protein 99)
- ECT2L (epithelial cell transforming 2 like)
- LOX (lysyl oxidase)
- PAPOLB (poly(A) polymerase beta)
- REN (renin)
- BRINP3 (BMP/retinoic acid inducible neural specific 3)
- LOC114841035 (uncharacterized LOC114841035)
- DNAI7 (dynein axonemal intermediate chain 7)
- RUNX3 (RUNX family transcription factor 3)
- NLRP10 (NLR family pyrin domain containing 10)
- ZNF365 (zinc finger protein 365)
- LRRC19 (leucine rich repeat containing 19)
- MOG (myelin oligodendrocyte glycoprotein)
- MDGA1 (MAM domain containing glycosylphosphatidylinositol anchor 1)
- DLX3 (distal-less homeobox 3)
- NRIP2 (nuclear receptor interacting protein 2)
- EFCAB3 (EF-hand calcium binding domain 3)
- NAT1 (N-acetyltransferase 1)
- VWA7 (von Willebrand factor A domain containing 7)
- SERPINB4 (serpin family B member 4)
- PCDHAC1 (protocadherin alpha subfamily C, 1)
- KRTAP5-11 (keratin associated protein 5-11)
- PPP1R1C (protein phosphatase 1 regulatory inhibitor subunit 1C)
- PPP1R13L (protein phosphatase 1 regulatory subunit 13 like)
- VSTM2L (V-set and transmembrane domain containing 2 like)
- PSMA1 (proteasome 20S subunit alpha 1)
- RRP12 (ribosomal RNA processing 12 homolog)
- CRIPT (CXXC repeat containing interactor of PDZ3 domain)
- RELT (RELT TNF receptor)
- MAVS (mitochondrial antiviral signaling protein)
- HAPLN3 (hyaluronan and proteoglycan link protein 3)
- SLCO3A1 (solute carrier organic anion transporter family member 3A1)
- TRIOBP (TRIO and F-actin binding protein)
- SLC35F3 (solute carrier family 35 member F3)
- ZHX1 (zinc fingers and homeoboxes 1)
- MAX (MYC associated transcriptional regulator X)
- SMIM10L2B (small integral membrane protein 10 like 2B)
- NPB (neuropeptide B)
- TMEM191C (transmembrane protein 191C)
- FGF1 (fibroblast growth factor 1)
- RPS26 (ribosomal protein S26)
- TAF15 (TATA-box binding protein associated factor 15)
- CLEC2L (C-type lectin domain family 2 member L)
- REXO4 (RNA exonuclease 4)
- TMEM132A (transmembrane protein 132A)
- ZNF516 (zinc finger protein 516)
- ZNF670 (zinc finger protein 670)
- STXBP3 (syntaxin binding protein 3)
- TMED1 (transmembrane p24 trafficking protein 1)
- PALS2 (protein associated with LIN7 2, MAGUK p55 family member)
- PAM (peptidylglycine alpha-amidating monooxygenase)
- NEU1 (neuraminidase 1)
- WDR44 (WD repeat domain 44)
- PRRC2C (proline rich coiled-coil 2C)
- PSTK (phosphoseryl-tRNA kinase)
- NEK11 (NIMA related kinase 11)
- PTTG1 (PTTG1 regulator of sister chromatid separation, securin)
- ZNF773 (zinc finger protein 773)
- CRYAB (crystallin alpha B)
- SRR (serine racemase)
- SLC29A3 (solute carrier family 29 member 3)
- GP6 (glycoprotein VI platelet)
- ZMYM6 (zinc finger MYM-type containing 6)
- FOXO6 (forkhead box O6)
- LINGO3 (leucine rich repeat and Ig domain containing 3)
- GAREM2 (GRB2 associated regulator of MAPK1 subtype 2)
- KIF13A (kinesin family member 13A)
- BZW1 (basic leucine zipper and W2 domains 1)
- PLEKHG1 (pleckstrin homology and RhoGEF domain containing G1)
- LMF1 (lipase maturation factor 1)
- FZD5 (frizzled class receptor 5)
- HTR1D (5-hydroxytryptamine receptor 1D)
- PCDH17 (protocadherin 17)
- SH3BGR (SH3 domain binding glutamate rich protein)
- OCLN (occludin)
- PPIL3 (peptidylprolyl isomerase like 3)
- NDUFA12 (NADH:ubiquinone oxidoreductase subunit A12)
- IFT54 (intraflagellar transport 54)
- TMEM140 (transmembrane protein 140)
- OSER1 (oxidative stress responsive serine rich 1)
- PEX13 (peroxisomal biogenesis factor 13)
- SLC22A23 (solute carrier family 22 member 23)
- HSPBAP1 (HSPB1 associated protein 1)
- MSRB2 (methionine sulfoxide reductase B2)
- EXOSC4 (exosome component 4)
- STX6 (syntaxin 6)
- RRAGD (Ras related GTP binding D)
